Organism: Homo sapiens
Source: Enrichr library LINCS L1000 Chem Pert Consensus Sigs
Set type: genes differentially expressed after treatment with a drug or compound
Resource: https://maayanlab.cloud/sigcom-lincs/#/Download

Up-regulated or higher (245):
CCL19, APOD, F13A1, HOXB6, POLG2, STC1, DUSP7, HS2ST1, GALC, NT5E, ENPEP, MAGEA4, DPYSL3, MMP2, SLC39A6, RAPGEF5, CDC20, TOP2A, FABP6, ASPM, PFKM, WLS, STAR, AQP1, COL15A1,
DLG5, IGF1, EEF1A2, SNX13, MBOAT7, ACAD8, XK, SECTM1, CD40, LMNB1, PAEP, CCDC86, ADIRF, MAT2A, HHEX, KIF20A, TIAM1, OLFM1, TSPAN12, LAP3, CLEC2B, SPARCL1, TIMP1, MT1F, PRAME,
SLC24A3, MAGEA1, RAI2, NCAPG, ZFPM2, IKZF1, CST6, TFAP2C, ZNF217, ASS1, TMEM176B, RGS16, BSCL2, FANCG, NDNF, ITPRID2, PLXNB2, IFT57, SLC39A8, FOXM1, MAP3K5, CXCL9, MAGEB2, MAGEA6, DEGS1,
FZD10, NDC80, COL3A1, ADCY1, NPDC1, RTN1, ARG2, CRKL, MAOB, KLK3, CARD10, SPON2, NTRK2, PODXL, PPP1R10, AHNAK, TPTE, BACH2, CASP10, MX2, TYMP, PDE10A, CDKN2C, GULP1, ITGA6,
HIC2, ST6GALNAC5, PLCL2, INPP5A, APLP2, SPON1, NUAK1, BAD, HOXD1, MT1M, SCGB1D2, NLRP2, TIMM17B, AIDA, EPB41L3, NKX3-1, LPCAT1, SLC34A2, GREB1, TFF3, MAF, SNX10, MCCC2, PAFAH1B1, SERPINA1,
TBL1XR1, IGF2BP3, NRIP1, KIF18B, FKBP4, COL6A2, PSMD11, MXRA5, KCTD12, KLK2, RET, PLPP2, PPP3CA, FBXO28, CDCP1, CD93, TMSB15A, FGFR2, DNAJA3, SFRP1, ORC1, PLA2G1B, FRZB, WNT4, ADGRG6,
NELL2, L1CAM, OSR2, ASRGL1, PIK3C2B, CX3CR1, NFIB, LSM5, EXOSC10, PCSK1, RHOBTB3, NEFH, FGL2, LMO2, NVL, CAMSAP2, HOXC6, NOTCH2, ESYT1, GANAB, PCSK5, MOCOS, SUPT16H, SKP2, LY6E,
MGP, NPTX2, MTUS1, SOBP, IRS2, IFI27, HOXB7, SLC35E2B, MAGEA12, FBXO21, SRGAP2, TSPAN7, RERE, GSTM3, SORL1, ARNT2, TGFBR3, TSPYL5, STK10, CTBP2, ARHGAP29, BAZ1A, CD14, SLC6A8, CCNB2,
NLGN4X, MAGEA3, KLK8, SYNM, MT1E, PANX1, DCLK1, CRYBG1, ARHGEF40, IFIT1, INSR, IDH1, SORD, ITIH5, CHST15, MAFB, TRPM4, UCP2, ANKS1A, SCUBE2, EFNA1, PHKA2, IRAK1, MDK, SLC30A1,
GATA2, MT1H, PRKAR2B, PBK, MT1G, RBM6, PDZD2, CA2, NAAA, PLXNA1, HSPA4, SERPINA5, TBX3, GAL, CHN1, EDRF1, TNFSF10, NBPF10, RGS5, SLCO3A1

Down-regulated or lower (244):
ARF4, FKBP11, CA12, ENC1, HMOX1, TNFRSF12A, POLR2I, RIT1, SPRR1A, SNRPB, TRAF1, CAP2, HILPDA, TPM2, PLAUR, ALG5, HPGD, ATP6V1G1, BTG3, USP7, CPA3, CDO1, LSM1, UAP1, CDR2,
AUTS2, MREG, CNIH1, CKS2, LCN2, TNFAIP3, EIF4EBP1, CYCS, RBP4, PHF11, MAP1LC3B, TGFBR2, MOXD1, RGS1, SRGN, LSP1, LOX, COX6B1, MYL12A, NEU1, FGF9, PHLDA1, FST, KRT10, HLA-DQA1,
RABAC1, DSP, PNMA2, ALDH2, ATP6V1D, GSAP, F3, IFT20, CDKN1A, SORBS2, KLF9, TIMM17A, GALNT1, CEACAM5, CXCL1, IFRD1, CD59, PXDC1, PTX3, RAP2A, DAPK1, CEBPG, RGCC, GLS, CYP1B1,
TSPOAP1, SPRR1B, MUC5B, ZNF91, LYPLA1, NR4A3, S100P, LTF, IFITM1, JUND, COX7A2L, CRYL1, CEMIP, AKR1B10, PKM, IL2RG, SEC61B, HSPH1, CEACAM6, CST7, ARPP19, CMPK1, HTRA1, ENO2, MAL,
EMP1, NPY, PCNA, NDUFA7, YPEL5, FBN2, NUDT9, HACD1, YIPF5, PLVAP, MYO1E, AP1S2, PERP, RPS27L, CRCT1, RRAGD, UFM1, TARBP1, ATF3, CRYAB, GLIPR1, PTP4A1, HOPX, MBP, ABCC3,
PHACTR2, CD74, RGS2, CD52, SRPRB, DNASE1L3, PDE4DIP, GADD45G, SLPI, SIRT3, CRNN, RAB23, SYT11, ATP6V1F, CCL22, NSA2, AKIRIN1, EFNB2, UGCG, EPS8L2, FAM162A, SMAD7, FOXG1, CD48, DUSP2,
CDH2, SORBS1, LXN, GPRC5A, TUBB2A, SMAGP, NAMPT, FABP5, HIGD1A, CYFIP2, S100A2, TXNDC9, SAT1, SEC13, ZMAT3, LYRM4, BPIFA1, GGH, CYP27A1, BTG1, RHCG, IFITM2, STOM, SRC, TNC,
PER1, CYB5A, CHI3L1, DNAJB9, SH3BGR, SRSF5, CALR, S100A8, LITAF, BAX, ITGB1BP1, ECM1, GNAS, TPM4, GEM, CCN5, MFGE8, NDEL1, RAP1A, CXCL3, CXCL8, CXCL2, CTSZ, BCL2A1, IL7R,
MUC5AC, RAB5IF, ALDOA, JMJD6, RARRES1, LPL, JUNB, COX7A2, AREG, BTK, MAFF, RSL24D1, NR1D2, PTPRCAP, CD58, GOLGA7, PLIN3, ZBTB38, PHACTR1, CD2, MFAP5, SKP1, PPP1R15A, TSPO, CD69,
RNF167, DIPK1A, ALDH3A1, RIOK3, UCHL1, MXRA7, PLS3, AKR1C2, NEBL, CD9, GSTO1, PLOD2, GSTP1, PI3, TIMP3, GPX3, SPRR3, CES1, TM4SF1

Gene list: Methocarbamol
